DOT1L_DELETION_GDS4295_427_mouse_AF9 - Mixed Lineage Leukemia (MLL) cells - 5 days
Mus musculus (genes given as human orthologs), Harmonizome dataset GEO Signatures of Differentially Expressed Genes for Gene Perturbations

Study: GDS4295
Link: http://www.ncbi.nlm.nih.gov/geo/query/acc.cgi?acc=GDS4295
Set type: gene perturbation
Association: gene-gene associations by differential expression of gene A following perturbation of gene B
Measurement: gene expression by microarray

Increased expression (292):
ABCC3, AGPAT2, AHRR, AIF1, ALCAM, ALOX5, ANAPC4, ANXA1, APOA4, ARHGAP45, ASCC2, B3GAT1, B3GNT3, B3GNT4, BCL6, BCO2, BMP5, BPIFC, BST1, C3, C3AR1, C5AR1, CA2, CA4, CAMP,
CBY2, CCDC125, CCN3, CCR1, CD177, CD200R1, CD300LF, CDH1, CEACAM1, CHCHD4, CHI3L1, CLEC10A, CLEC4A, CLEC4F, CLEC5A, CLEC6A, CLU, CLXN, CMBL, COA7, COG3, CPA6, CREB5, CS, CSN2,
CSNK1D, CXADR, CXCR2, CYB561, CYBB, CYP26A1, DDX17, DDX23, DENND2A, DMKN, DSEL, DYNLT4, E2F2, EEF2, EPHX4, EPPK1, ERCC8, EXTL2, F13A1, FAM131B, FAM149A, FAM199X, FAM43A, FANCD2, FAR2,
FBP1, FCN1, FFAR2, FGR, FILIP1L, FKBP1B, FLT1, FN1, FPR2, FRMD8, FZD2, GAL, GJB3, GLIPR2, GP6, GPR68, GRIA3, GTSF1L, GYS1, HAL, HCK, HHIP, HMGCS2, HSD11B1, HSD11B2,
HVCN1, IDNK, IDO1, IFIT2, IFT25, IGSF6, IL18R1, IL18RAP, IL1R2, IL1RAPL1, IL1RN, INHBA, IPCEF1, IRAK3, ITGB1BP2, JKAMP, JUN, KCTD12, KLF4, KLF6, KMT5B, KRT73, LARP7, LCN2, LDHB,
LGALS2, LIMA1, LIN28A, LIN9, LIPG, LOXL1, LPL, LRG1, LTF, LY75, LYST, LYZ, LZTR1, MAB21L1, MAN1C1, MAP2K2, MAP3K9, MAPK13, MARCHF1, MARCKSL1, MCM6, MCUB, MEGF9, MGLL, MMP8,
MOCOS, MOGAT2, MREG, MRPL49, MRPS18B, MSR1, MTHFS, MTUS1, MYO7A, N4BP2L1, NAA15, NCKAP5, NEDD8, NIBAN1, NIT1, NMNAT1, NSG1, NUAK2, NXN, OLFM4, OPTN, OR52A1, P2RX6, P2RY13, P2RY6,
PALD1, PARP12, PCDHB3, PDE7A, PDXDC1, PEG10, PENK, PERP, PF4, PGLYRP1, PHLDA1, PILRA, PILRB, PIR, PKN2, PLAGL1, PLAU, PLEKHG1, PLXDC2, PLXNC1, PMP22, PNP, PPARG, PPP2R2A, PRAM1,
PRDM1, PROM1, PRPF31, PTGER2, PTGER4, PTGS1, PTPRR, RAB4A, RAPGEF5, RASGEF1A, RASL11B, RASSF7, RBM42, RCN2, RFLNB, RHOU, RIDA, RNASE10, RNF128, RNF149, RPL19, RPL9, RTEL1, S100A4, S100A6,
SAMD9L, SEC16B, SELENBP1, SERPINE2, SHISA2, SHTN1, SIN3A, SIPA1L1, SIRPB1, SIRT1, SLC16A11, SLC16A14, SLC20A2, SLC22A15, SLC2A3, SLC30A4, SLC36A2, SLC40A1, SLC4A10, SLC7A2, SLC7A7, SLCO2B1, SLCO4C1, SOCS3, SPP1,
SQOR, ST6GALNAC1, ST8SIA1, STRA8, STX11, STX3, SUSD6, SYCP2, SYNE1, TANC1, TBCA, TENT2, TESC, TEX15, TF, TGFBI, THAP3, TK2, TM4SF20, TMEM132A, TMEM154, TMEM216, TMEM41A, TMEM71, TMUB2,
TNPO2, TP53INP1, TRIM72, TRPA1, TRPC5, TSPAN15, UNC50, UPP1, VSX2, VTA1, WDR86, ZBTB1, ZBTB3, ZBTB49, ZDHHC11, ZDHHC12, ZFHX3

Decreased expression (177):
ADRA1B, AFM, AKAP13, ALDH1A2, ALPP, ANGPT1, ANKRA2, ANKRD52, APBA2, ARHGAP12, ARMC8, ASAP3, ATAD5, ATP5MF, B3GALT2, BCDIN3D, BCL2, BID, CCDC3, CCL1, CD302, CD34, CD48, CD69, CDKN2C,
CEP63, CGNL1, CHMP4C, CIAPIN1, CLCNKB, COL19A1, COL20A1, COL6A3, CORO1B, CPLX2, CRIPT, CRYBA1, CTDSP2, CTNNBIP1, CUL4A, CXXC1, DCUN1D1, DDX47, DISP2, DNAJC10, DNAJC16, DNAJC5, EEF1AKMT1, EFNB2, ELF1,
EPHA7, EPS15, ERBIN, EYA1, F2R, FBXO44, FHDC1, FHL2, FLYWCH1, FRZB, GABRG3, GALNT15, GAST, GBP4, GBP6, GET1, GMEB1, GNAT2, GZMH, H2BW2, HBG2, HCLS1, HERC2, HOXA10, HOXA3,
HOXA5, HOXA9, HPD, HPGD, HSF2BP, ID4, IDH3A, IGSF9, IKZF2, IL2RA, INKA1, IVD, JAZF1, JMJD1C, KCNK6, KLHL22, KLHL5, LITAF, LMNB1, LRATD2, LRRN1, MAP1A, MATN4, MDM4, MECOM,
MEF2C, METAP1, METTL27, MLYCD, MMS19, MRPS21, MUC13, MYLK, MYO1C, NALF1, NAT9, NDST3, NDUFS2, NPY1R, NSMCE4A, OPTC, P2RY14, PALS1, PARP9, PBX3, PCDH15, PCNA, PDILT, PDP2, PLSCR4,
PNO1, POFUT1, POPDC3, POU2F3, PPP1R14C, PPP6R2, PTP4A2, PXDN, PYROXD1, RHOBTB2, RHOC, RHOJ, RIMS2, RNF7, RPAIN, RPF2, RPL18A, RPL3L, RRN3, RUNX2, SENP1, SGCG, SH3GL1, SIVA1, SIX1,
SKIDA1, SLC38A4, SLC39A4, SLITRK1, SNX1, SOX10, SPO11, SPSB3, SRSF9, SSBP2, STEAP2, TJP2, TMEM132D, TMEM169, TRIM2, TSC22D2, TSPAN13, TTBK2, TTC7A, TUBB3, UGGT2, VAMP1, ZC3H10, ZFP90, ZMYND10,
ZNF226, ZNF622
